Organism: Mus musculus (genes given as human orthologs)
Source: Harmonizome dataset RummaGEO Gene Perturbation Signatures
Set type: gene perturbation
Association: gene-gene perturbation associations by differential expression of genes across RNA-seq samples from NCBI GEO
Measurement: gene expression by RNA-seq

Increased expression (1275):
KDR, DCAF7, HAS2, SLC41A2, TWF1, DKK3, PRUNE1, BMPER, NNAT, SEC14L1, RUNX1, HACD3, PXDC1, CEBPZ, OSGIN2, PAPPA, MAP3K13, RO60, CDAN1, CERS6, DHX29, BDP1, BCL11B, FBXO45, DNA2,
UCK1, IRAK3, ZNF18, ZKSCAN5, SPDL1, NEK6, ADAMTS1, RNF217, LMBRD1, PLCL1, RAP2A, IGFBP4, FAM161A, CDKN1B, PHF19, TRIM25, ATP1B3, ADAMTS4, C5orf15, PLEKHM2, PLA2R1, FGF10, MPG, NOP56, MB21D2,
IFIH1, PHF6, GNA13, UGGT1, KAZN, PPME1, NARF, CSPP1, RNF122, SEMA3C, MYD88, ETNK2, TINF2, DLG1, AK4, TNFRSF1B, INO80D, KIF21A, ARL4C, GSK3B, MLKL, CKB, NTN4, MIF, GPN1,
ABCF2, AZIN2, SULF2, SPEN, VAV3, SENP2, PNP, POLD4, MAGEE1, AURKA, SLK, DGAT1, DGKQ, CTBP2, TMEM170B, SRXN1, KRT20, GSTO1, RBMS1, BRINP3, ZMYM3, PLEKHA3, ZSCAN29, ARID3C, PNOC,
PAXBP1, OCM, MCTP2, TBX15, CERK, PNRC1, MTHFD2L, HDAC6, PTHLH, HEXIM1, RHOJ, MAN1B1, G3BP2, MGST1, DACT1, GYPC, FLRT3, CD81, ISCA1, IFNAR2, TOP2A, TRIM11, SRPRB, HECTD2, TAF1,
PRP4K, PRG4, CACNB2, WRNIP1, CCNL2, GJA1, BAG4, IRF2BP2, NETO2, ZBTB11, NDRG1, TRH, ZHX2, GRIK1, TLL1, RBM22, GINM1, ILRUN, STOM, WNT4, ASS1, BCL3, AQP2, CLK1, MSL3,
GCH1, ADAMTS9, NUS1, CSF2RB, TSHZ1, H2AZ1, MAP2K1, NR2F1, GABARAPL1, FBLN5, IRF7, RSAD2, ARL5B, CDC7, PTPRJ, WIPI2, TBL2, IL15RA, SAMD5, CYBC1, FUCA1, CKAP2, IGSF9B, PTGFRN, PLOD2,
PI4K2B, DDOST, TAPBP, AGRN, INPP5F, GPRC5A, WDR90, ACKR3, KMT5A, RFTN1, TNFSF11, IGFBP5, XBP1, NR4A3, GAPDH, PGP, FAM91A1, INAFM2, HFE, PROS1, GCNT2, CCNF, IDI1, NR4A2, SYT4,
SERINC1, MADD, LY75, ZDHHC12, DXO, CMPK2, GPALPP1, PROK2, PIM1, SLC10A1, DHFR, DDX3X, MSMO1, GCLM, INTS7, SLC66A2, ZNF462, CENPL, PTGFR, BDKRB1, MUL1, NLGN2, ACVR1B, KRT13, TULP3,
EBP, ENTPD7, CEMIP2, P4HB, HOXB9, TACC1, HOMER1, IL33R, PPA1, HSPA2, CD53, RUNX2, CEP85L, PREB, ZNF503, SUCO, GLA, SH2B2, PCSK5, STARD13, ZNRF1, GHITM, DR1, ODC1, UGP2,
GFOD1, GAS6, KCNK10, CLMP, EGLN3, HIF1A, PGAM1, CCT4, RAP1A, DCK, EMD, VGF, S1PR1, SLC23A2, RAMP3, OAS3, IMPDH2, DGKA, SLC9A1, CNNM2, HMGCS1, CCDC174, RAI14, GPR27, DPH5,
PPAN, TNFAIP6, TMTC2, THY1, NABP1, SGTB, GTF2F1, PPP1R21, TPI1, PAK2, RNF10, NINJ1, SPIN4, PKM, MEDAG, CDC6, LGR4, XXYLT1, NMNAT2, OSTM1, ALPL, FGF7, SLC25A5, RGS7BP, GALNT1,
CHPF2, MMP17, TTYH1, ACAP2, ARID3B, NCF2, PLAU, SLC25A28, APMAP, ACBD5, TIMP1, NPAT, ESR1, SLC16A3, HS6ST1, KPNA1, TSPAN11, ZNF451, TOP1, SPPL2A, ALG13, MDFIC, DAB2IP, COL7A1, NFE2L2,
MEN1, PRRG4, PTTG1IP, RPLP0, VEGFA, LAMA2, LAMB1, INSIG1, SLC39A14, TCIM, SLC25A25, GRK5, PARM1, DOCK9, GREM2, COL11A1, IRX2, KLF2, LPCAT2, NPLOC4, GASK1A, ERCC6, DCAF11, PPP1R10, GLS2,
FOXO4, PENK, CDC73, HHIPL1, NOL10, IGF2BP1, NCAPH, BCAT1, ERN1, RAB23, CD93, TNKS2, ATF3, ACSL5, GRAMD2B, MAB21L1, ENC1, RFK, IGFBP3, OLR1, DCTN4, ELL, FZD4, BCL6, VPS37A,
KIAA0513, DEDD2, PGD, TFDP1, CLSPN, KLHL26, B3GALNT2, BAZ1A, TMEM64, AREG, UBE2J1, FGF23, GRIPAP1, GDF10, CSDE1, BCL2L11, GPR22, JUNB, ADAMTSL2, HAPLN3, LARP4B, RAC1, TEAD1, RNF19B, BAMBI,
NCKIPSD, PLPP3, TMEM100, ESD, EIF4E, SNAPC1, FXR2, HELB, RRP1B, BRF1, PKP4, PDXK, POMT2, TGFBR3, LRP1, HTRA3, POR, PRMT2IP, ARPC3, RRM2, NCSTN, PTP4A1, FAM193B, SOD3, SUGP1,
GPAT3, SFXN5, SIRT7, NONO, BCLAF3, BPNT1, FBLN1, DHX58, FGFR2, SKIL, VDAC1, SLC35A2, LDAF1, ITGAV, KIF13B, CHRDL2, CPM, GPKOW, PPP1R3C, SV2C, PGK1, SLC30A5, SULF1, TP53INP1, ETS2,
PSMA1, RAB6A, LMBR1, PBX1, DNAJA2, ENAH, TRIP11, BRD2, DENND5B, PRDX1, LBR, FAM110C, PDGFC, FST, CD14, MCC, RNF144A, GPC1, RNF126, LIF, TUBA1C, FHIP2B, KDM2A, CTSB, RBMS3,
TOR1A, JMJD6, DDX24, PI15, CYP1B1, IL1R1, CDC42EP4, PHF8, RANBP6, SLC25A32, PXK, SCARA5, MAGI3, ELP5, BNIP3, EEIG2, GOT1, FOXF2, PDE3B, UGDH, XYLT1, MSL2, MASP1, BLCAP, SEMA6A,
FGB, UPP1, IL17RA, CSNK1D, CFAP69, WNT5A, NFATC4, HOXC6, DCXR, HLF, TNFSF15, GOLGA4, ELMOD2, MAP2K4, CSGALNACT1, CHP1, BAIAP2L1, SNX18, CDR2, CNOT7, SYVN1, NRP1, MAN2A1, NHSL1, TYRO3,
PKD2, RFNG, TRAF6, RELT, AVPI1, TPCN2, TLR2, RCHY1, POLH, RFXAP, GNA11, CAMKK2, XDH, DDX11, HDAC4, TUBB2A, AKAP9, ATP5F1D, C9orf72, EDEM1, GYS1, GALNT2, ANKRD13A, TES, DHX40,
STON2, POU6F1, GLUL, SLC15A2, SMIM14, STARD4, GPM6B, CDKN1A, PRRX1, MOCS2, CEP135, DESI1, FAM107B, MOCS1, MEF2D, REN, NFATC1, TGFB1, RASSF2, GRP, AEBP1, CCND2, IL20RA, SLC25A3, PTPN1,
EPS8, CDC25A, VCAN, LTB4R2, PRDX5, MIA3, KRT23, C21orf91, MTCL1, CASC3, DNAJC9, LARP1B, HAVCR2, NCEH1, MTHFD1, NFIL3, PORCN, RORB, ID2, ARNT, VMA21, ZNF410, CDR2L, PDE4D, VAMP5,
CBARP, SLC2A1, MALSU1, SMOX, LIPH, TP53INP2, MACF1, CSNK1A1, STRAP, RTP4, CRY2, ATP8B4, DICER1, HSD17B7, ARF6, CITED1, MPP1, TCF24, MLEC, DCBLD2, MTNR1B, ITPRIP, EXTL3, FBXO33, INPP1,
PJA1, ITGA2, TPR, SESTD1, TNFSF9, PLA2G4A, IFFO1, LHFPL2, NET1, DDR2, CCNG1, RAB21, CALR, IL6, TARBP1, ADARB1, ZFP36L1, HOXC5, TRIB1, NXT2, MARCHF3, TMEM167A, SLC25A42, PPP6R1, FEM1B,
FIBIN, GLIS1, PXN, FDFT1, TMEM87B, CLK3, MYBL2, SMOC2, SLC25A37, COPG1, ACSL3, SRRT, KLHL15, DLX3, JMY, MAPKAPK2, TMED5, CCL5, PCYT2, TRAPPC10, GSR, IL31RA, GTF3C1, IFI27L2, CEBPB,
TTC39C, GPR3, STX11, CLK4, ELOVL6, TIGAR, KIRREL1, SEL1L, KLHL42, GALNT7, HSPA12A, TOM1L1, DIPK1C, TNFRSF11B, MOB3C, HOXC8, CD24, VCAM1, TBC1D13, TMEM164, POLM, RNF112, DUSP10, RNASE4, ERCC5,
CHST11, TEDC1, CDKN2D, IL6ST, EPM2AIP1, BIN1, UBE2Q2, GGCT, QPCTL, SYNGR2, ATP6AP1, DALRD3, ERO1A, DENND2C, IBTK, TERF2IP, PLOD3, DUSP14, ADGRD1, MCOLN2, SYT12, SLC12A2, ZNF217, DNMT1, P4HA1,
WHR1, TBX18, GPCPD1, SMIM3, C9orf40, SELE, GTF2B, TOX3, PRNP, NUFIP1, SH3BGRL2, ZDHHC7, JARID2, FOXC1, DPM1, APLN, RIOK3, NECAP1, DUSP1, CDKL2, TSLIG3A, GPR153, PLTP, SLC6A5, NPEPPS,
TOR1B, SEMA5A, BDKRB2, JAK1, B4GALT6, RIPPLY1, KSR1, SASH1, DNAJB9, CLEC14A, APBA3, PRELP, USP53, SYNPO, IL33, TNFAIP2, ZNF598, PTPRN, TAP1, SLC10A6, AEN, GOLPH3, LRRK2, TAPT1, NOD1,
STAC2, GPR35, BHLHE40, RAB40C, ARID3A, MXD1, IER3, RBM43, JADE1, CRABP2, STAT2, RSBN1, AZIN1, ICE1, SPP1, SREBF2, PER1, RBM25, ATG4D, SBNO2, B2M, ST3GAL1, SLC35E1, FURIN, CLCF1,
TMX4, UCK2, RTN4RL2, INHBA, CYP26B1, PRCP, CCNE2, CYB5A, ANG, AHCTF1, MINDY1, FZD6, CALM1, PANK3, STK11, EMC3, HERC4, SLC36A4, CEP152, BAIAP2, P4HA3, CCNYL1, PLEKHG6, PEX5, ESPL1,
APOD, HCCS, HIGD1A, DDX51, GFRA1, PLIN2, AKAP8, EZR, RELCH, CRABP1, GAD2, DIO2, PTGS2, SRSF6, CARHSP1, NOTCH2, SIK1, DPY19L3, NXN, PMP22, KIF15, LUC7L, ARHGAP29, NCK2, PI4K2A,
KAT5, RLN3, SACK1D, NPPC, SLC19A2, PRDX2, IPMK, UGCG, FTSJ1, SELENOP, PTGES, ZBTB43, SIK3, LDLR, ELOA, ITPRIPL1, HK2, S100A8, HSPH1, B4GALT1, STAT5A, SURF4, TRIM2, CD44, DNAJB6,
KRT12, MICALL1, SECISBP2L, THBD, HID1, KCNE4, CEBPD, NFKBIZ, B4GALT5, SOCS2, KLF9, ANKRD13C, CHD8, STAT1, ARL5A, TTC39B, LMBRD2, LDHA, BCL9L, TIPARP, CPT1A, WWTR1, NAP1L5, RGS2, BZW2,
ETV6, ADRA2A, PFKL, IL11, ACSL4, SPIDR, ARID4B, VARS2, OSMR, GAP43, HOXC10, LRP6, IL13RA1, SETDB1, CRYBG1, SMARCA5, ATG5, JADE2, SRSF11, TMEM45A, ARHGAP11A, HYOU1, ZC3H12A, KIF14, PAK1IP1,
OSBPL3, ZBTB14, ASH2L, RIF1, TNFRSF1A, IKZF4, SLC26A1, RAB10, PDPN, RBM39, TCERG1, MKNK2, ABHD5, UNC13A, PROCR, SUSD6, ASB1, MECP2, PGS1, PRR5, LGR5, CCNL1, CPNE8, ANK3, BAG3,
WDR44, USP19, GRAMD1B, SON, SSR4, OSBPL8, GPR68, LIMK1, CHUK, PLEKHG3, SUV39H1, PDZRN3, KHDRBS3, PAK3, SUZ12, HAND2, SOS2, IL12RB2, CCDC6, DNAJC25, BTG1, PPP2R5A, SAMHD1, CNNM4, ATXN7L1,
MAP3K1, IRX5, MORF4L2, MIA2, INO80C, SCOC, CSRNP1, HELZ2, WBP1L, RIPK3, NCAPG2, IL4R, ABHD17B, NEFL, BTBD1, MIGA1, GFPT2, SLC37A2, INTS10, IRF4, WNT11, KIF24, SRGAP1, HACD2, ENTPD6,
INSR, BAZ1B, NRDC, EIPR1, FGL2, CHD1, MAP9, HSF2, CLSTN3, SLC2A13, NR4A1, PRKCH, CENPE, PRR13, ELMO1, PMVK, BRCA1, POLR2B, CMAS, NRIP1, LENG9, PAPPA2, SLC16A1, BDH1, GNL2,
STC1, SLC31A1, SNED1, TXNRD1, ANKRD16, AKAP13, ABCA1, KDM5C, PDE10A, GZF1, MPP7, PEDS1, EIF4ENIF1, CD47, TESMIN, SST, QARS1, KCNAB2, DCUN1D3, USP2, SKIC2, EREG, TCIRG1, COPB2, ANXA11,
CFAP36, ANKRD9, FNDC4, UAP1, SPON2, FMNL2, ZFYVE27, ISY1, HAS1, CAB39, SLC7A2, FBXL5, PPARD, ACIN1, ABCC5, HSP90B1, GFPT1, RIC1, SF3B1, SELENOI, LGALS3BP, LMAN2, PDIA3, CNDP2, FITM2,
ALAS1, ALKBH5, SLCO2A1, EPRS1, CYP51A1, BZW1, IL1R2, FOSL2, GPRC5B, TMBIM1, MOSPD1, TM7SF2, ACADSB, GJB1, LONRF3, HOXC9, HYCC1, TRPT1, EPB41L3, CAMK2N2, PDK3, SH3BP5, COP1, UNC119B, TSC22D3,
HES1, BRIP1, LRP8, RBM47, SDCBP, TFRC, MCM10, VAMP2, GOPC, GPD2, CFLAR, ATP11C, KIF4A, SYT13, ECE1, ARRDC3, MAN2B1, METAP1, C1GALT1, PDE4B, GXYLT1, FAAH, RBM10, FIBCD1, SDC1,
PALM2AKAP2, STAT3, SCPEP1, NUDT18, TUBB4B, FMO2, TPD52, UHMK1, PMEPA1, DHX9, PPTC7, PPP3CA, CLASP2, PAX3, GNG4, PPP3R1, PCBP1, EDNRB, CD164, CABYR, SENP3, SCAMP1, TGFBR1, CPEB2, NOTCH3,
UFD1, CREM, GMNN, PPP1R2, NUDT4, TREX1, PCNX1, AUH, PLAGL1, HR, FZD1, CCNT1, PITPNC1, TMEM165, BRWD3, TOR1AIP1, FSTL1, DDI2, MOCOS, DNAJC10, COQ10B, IGF1, LEMD3, CRISPLD2, SQLE,
ARF4, TGM1, PITPNM1, ADAMTSL4, NFKB1, TRAF3IP2, PMAIP1, ISL1, FLCN, AQP1, BAZ2A, VDR, NUP50, PDK1, UBL3, ATRIP, ECM1, TMX1, TSPAN7, PIGA, POP4, RDH10, JAK3, LRRC58, ZMIZ1,
DNAH6, ARID5A, TUBB, LITAF, NAV1, TNC, SPATA13, RABGEF1, HS3ST1, UHRF2, GCLC, SLC27A4, BAALC, NUP93, CXCL14, NCOR2, TONSL, NRCAM, DAB2, STAR, SOCS3, PLA1A, SSR1, SFR1, NTS,
STXBP1, DDIT4, FGF2, MROH2A, CCR7, HERC2, TMEM41A, CD55, PSPC1, ZNF445, NEURL1, TMTC3, SOD2, IQSEC2, MEPCE, ICMT, SORCS2, PTPN2, CGAS, HTATIP2, USP1, F2RL2, PPP2CA, ETNK1, TSC22D1,
RNASEK, FBRSL1, HSPB8, IQGAP2, SLC6A17, FNBP4, LHFPL1, ANKRD37, CLDND1, C2CD2L, WAPL, TOB1, DNAJA4, NQO2, ARRDC4, KRAS, CPSF2, SLC35E2B, ARF1, KCNA3, ISM1, ARHGDIB, GDA, DDX6, PPP4R3A

Decreased expression (1449):
PEX11A, ERLIN1, PLA2G15, ZRANB2, ITGA8, ANKRD1, SFT2D2, ZNF346, INPPL1, TOM1L2, MAP1A, FAP, SMARCC1, LASP1, XPNPEP1, EMC2, SLC27A1, ZNRF3, RALGDS, HTR2A, TGFB3, GABRA3, ABCD3, CAP2, ITGB3,
RABEP1, NARS2, NR1D2, NBN, HMGA2, CAMK2D, MAPKAP1, SLC7A5, WWP2, ZRANB3, IQGAP3, GASK1B, KCTD20, NKAIN1, ADAMTS18, RAB11FIP5, ARL8A, NR1D1, DSTN, LMO7, EN1, SLC6A9, D2HGDH, CRIM1, SIX4,
SLC1A5, TMEM190, WDSUB1, ACTN4, MEX3A, LVRN, ARMCX2, CARS1, CDC42EP3, CNN3, BLTP3B, MAGED2, RPS6KA2, TBX2, ZMYND15, TMEM151A, MAP1B, TXNIP, TRPV2, DYRK2, ATP8B1, FMN1, GXYLT2, APOL6, NFIX,
ZCCHC14, MGAT5B, CALHM5, DGKK, AP2A2, GPR17, ZBTB7C, GATA6, NMT2, DCLK2, KLHL22, CXCL12, LBH, PIK3R5, PLEKHH2, ARHGDIG, GNAI1, STAM, PALLD, CREBRF, TMEM106A, LDLRAD4, HVCN1, PTCHD4, TBCCD1,
EHD4, ROCK2, PTGER4, KCNH2, CUEDC1, ETV5, LDB1, RAB3GAP2, LRIG1, AFAP1, SERPINF1, ABCG2, METTL27, SUN2, SERPINH1, AHDC1, FJX1, ZNF414, SHMT1, OSBPL5, VGLL3, SGK1, ASAP1, ADGRE5, ABHD14B,
ERC2, GHRL, SPG21, SEPTIN9, BOK, GPRIN3, CNIH4, MID2, CCN4, LFNG, PLEKHO2, SERPINE1, FAM180A, KRCC1, ZNF316, G0S2, SLC18A1, FRRS1, PODXL2, TEAD3, MRPL23, LIMS1, PTPRS, MYOF, ANKRD40,
BCL2L1, PEAR1, SPON1, NDRG2, TBC1D19, MTHFR, RAB7B, GPR161, INF2, SYDE2, TRIM47, NRAS, NGEF, FABP3, RCCD1, SERPINB2, FTO, SPECC1, KLHDC8B, WASHC2C, PRKACB, SFXN3, CDO1, FAM171A1, SLC38A7,
DPY19L1, SLC5A3, PJA2, PLEKHF1, NBEAL1, CP, VIM, STC2, CD300LB, PITPNM2, SEMA3E, EPHB2, SLC27A6, TMEM126A, DBN1, SKI, AMER1, ARHGEF10L, DTNB, ZYX, RAB39B, TIAM2, SPOP, PLPP1, EIF5A2,
NBL1, FAM43A, PLCD3, LAMA3, TTC3, PCK2, MAGI2, MYLK, MAP3K8, SLC35B4, H6PD, PTDSS2, RNF181, LOXL1, EHHADH, RCAN3, BMF, USP47, TAGLN, LSP1, IFNGR1, MAP2K3, CCN1, ANKH, GIT1,
MFAP5, GALNT10, INSYN1, ATP1B1, SLC17A5, LPIN1, EMP2, HDAC9, MXD4, SMURF1, KIAA1217, SHC4, TANC2, CAND2, SLC24A1, METTL15, YIF1B, ARV1, GTF2I, SRRM4, ADH7, KCNT2, AGK, ADCYAP1R1, CARD10,
SOAT1, PKN2, CAV1, SEPTIN11, TBC1D4, ILK, LDLRAD3, TRMT5, CEP295NL, DOP1B, SLC45A3, SORT1, CASP7, MRPS18A, ZFHX3, ACTA1, KIF7, ATG16L2, SLC2A4, ZXDC, IFNGR2, FHDC1, ITGA11, ASXL3, CTNNB1,
RAB3B, CLIP2, ITGA6, EIF4EBP1, GREB1, ADRA1D, ODF2L, CTTN, L3MBTL3, ARHGAP28, ZSCAN21, LURAP1L, BRI3BP, SH3KBP1, CYLD, PDHA1, SP2, COL8A2, AMN1, CLIP3, CRYBG3, ANKRD34A, MARCHF8, MECOM, SEMA3B,
MYO9B, RTN4, ARHGEF40, BBS12, B4GALT2, FHL1, TMEM86A, TMEM63A, ESYT2, CCSER1, MMAA, VPS11, MRTFA, UBE2E2, DTWD2, MICAL1, ANXA1, ANKRD28, CYP39A1, PARP3, FER, MAOA, VPS25, CMBL, KITLG,
FNBP1L, SNX2, BHLHE41, CCNI, IGF2BP2, ZC3H6, SLC2A10, SYNE1, TMEM150A, KCTD5, INTU, EARS2, FOXN3, PLS3, ENGASE, DESI2, PTPRZ1, RAD54B, EPPK1, CCBE1, MLXIPL, RUBCN, TPX2, DUSP18, MBOAT1,
ROR2, SETD7, MYO1D, SLC17A8, MGAT3, DTNA, ANXA7, OSBPL1A, RBPJ, RUNX1T1, TUBD1, UNC5B, PTPN3, MCCC1, PCDH9, SEMA3A, SDC2, ANKRD27, MYO1C, TDRKH, RIN1, VSIR, FYCO1, HYCC2, TRAF5,
ICA1L, MTSS1, FAM131B, GCNT1, AP1S2, BPGM, GEMIN4, NEDD4, TNFRSF12A, ACOT9, MTSS2, IPO7, APCDD1, STX17, DISP1, STX3, DLGAP4, EDIL3, PLCE1, NPR1, SERTAD2, ENO2, BID, FBXL2, CDK14,
ACO2, NOCT, RUFY1, MAP6, PRKAR2B, CTTNBP2NL, KDM5B, KLF7, PIGP, ADORA1, HAUS7, DECR1, PPARG, MICAL2, FAS, WASF2, FSTL3, SNX9, ZNF239, ITGB1, PTPRQ, MYH10, FBXL17, VASH2, RNF141,
EEF2K, RASL11A, KANK2, HSPA12B, RHOQ, CTDP1, CTIF, PIK3CA, ADH1C, ARHGAP22, SNN, KLHL29, MSTO1, ADM, EGR2, PPP1R12B, SNX30, PRKCD, CBX6, TSTD2, FARP1, PLSCR4, ADIPOQ, ENPP3, PSKH1,
WDR11, WIPI1, ARHGEF10, HS1BP3, CFL2, TSPAN5, FADS3, NINL, CNN1, RFLNB, ADAT2, RALB, FHIP1B, AHNAK, NECTIN1, DDR1, MN1, PLIN3, PRRX2, SYTL2, DYSF, PCYOX1L, ACAP3, DEPTOR, USP28,
CREBL2, RARS2, MYADM, SRGAP3, LHX9, CNKSR3, CCN2, ETFRF1, PNPLA2, LRRTM2, SMAD1, PWWP3B, PKP2, SEPTIN5, PDGFRB, PCBP4, FUT4, EGR3, ACAA2, FCHSD2, CRTAM, PER3, SANBR, NUDT13, RHBDF1,
HDGFL3, SNAPIN, MTUS1, ST3GAL5, PHLDB1, FBXL20, DEF8, ACTN1, STAMBPL1, ZFPM2, TMEM131L, TBC1D9B, KPNB1, DNAAF9, ANK1, RBPMS, KLHL24, VAC14, SEC16B, MPRIP, FLT1, ERBB2, DOCK5, CHST13, TCOF1,
MYO1B, CACNG7, HGFAC, TRPC6, TRIQK, SHMT2, EPB41L1, DOCK8, NEDD9, TAL2, VCL, AKT3, IFT81, JUN, ALDH1L2, RERE, ST3GAL2, CYGB, REPS2, SHQ1, SLF2, CEMIP, GLIPR2, TEAD4, NPAS4,
LRCH1, SLC5A7, TENT5B, PLEKHG5, ARHGEF2, NAA20, MOB3A, PTK2, GPR176, DAAM2, RRAS, PLIN1, NACC2, VASN, PLCB4, DMXL2, GTF2H1, SGPL1, LRRC14, LXN, CUX1, MTUS2, TAX1BP3, WDR59, SQSTM1,
LRRFIP1, TMCO4, DCHS1, FANCC, DLK1, RSPO2, H1-0, RIPOR1, FLNA, LIMS2, VEGFC, CAPZB, TLR4, SLC16A10, PGF, BBC3, SSPN, TENM3, ANTXR2, GPHN, KDM3B, CNN2, EPHA2, RAB32, CMTM3,
VLDLR, ST7, FNBP1, NUMA1, FHL2, MCM6, NPTXR, RPP25, SNX32, DUSP3, ACTR3, BCAR1, SYNDIG1, TRIB2, ABRAXAS1, BACH2, RASA1, MYH9, TLN1, CSMD1, HECA, GPR85, RTN4R, NES, C14orf180,
EPS8L1, KLHL5, LGR6, ARRB1, CXCL16, CARNS1, SOX4, LRRC27, SIKE1, ZFPM1, LRRC17, GTPBP2, MYZAP, ARHGEF25, KIAA1549, TNS1, TLR5, SPEG, VPS26C, FAM110B, ZNF827, PSAT1, FAM53B, DELE1, MSRB3,
DOCK1, ADHFE1, FAM171B, SLC38A4, SNTA1, NFIC, CCDC80, YPEL3, LGALS12, DMWD, F11R, ARHGAP24, PLXNA1, KLF3, ACVR1C, EPHX2, ZFP36L2, CSAD, CDH18, HARBI1, NAV2, CDIN1, NLN, PC, BCAS3,
MCU, COL5A3, TRIM59, LRSAM1, NT5DC2, CAV2, SORBS1, FEV, ADAM12, CHCHD3, OPLAH, FGD3, CDH3, MAT2A, PDLIM7, MEF2A, ELOVL1, GARRE1, RCAN2, ENPP1, INPP5A, GNB4, NRP2, P2RX4, TGFBR2,
ADGRL1, NEURL1B, RNF38, CNTLN, MAN1C1, ATF7IP, FZD5, RARA, BCL7A, VDAC2, DTX4, GPAM, TRIM63, SLC14A1, SLC43A1, CORO1C, CSF1, KIF1B, DCTD, TENM4, MXRA8, GJB2, ADAMTSL5, TEF, ALDH18A1,
FBLIM1, HACD1, BICD2, RNF150, PIEZO2, SMAD9, PHACTR1, MAML3, ARHGAP33, MEST, IRS1, KLHDC8A, THRSP, RASSF8, UTRN, PNPLA7, STON1, RELB, GALNT17, RCBTB1, DLAT, PPFIBP1, C1orf21, PGM5, PITRM1,
KLF6, TJAP1, PIP4K2C, TPM1, TXNRD3, MLH3, DMRT2, TBC1D1, PRUNE2, NRG1, ANKRD50, C4orf54, ARMCX3, AUTS2, CPEB1, FUBP1, ELAVL4, SEMA7A, MAPK3, SPART, ZFP90, ANKRD6, LANCL1, MYLIP, OSBPL6,
UNC13C, TEK, CAV3, TSC22D2, CELA1, TSPAN4, TMEM8B, SGSH, ZC3H4, HIVEP3, DNAJB4, EPB41L2, ARHGAP18, NECTIN2, RASGEF1C, BLOC1S5, ATR, AKAP12, TET3, NEXN, ARAP2, WRN, ACSS2, CALCRL, UNC5C,
PTPRB, VPS35L, SLC31A2, KIF2A, DKK2, SMO, PDLIM4, LIX1L, NXPH3, EXT1, PLSCR3, C1orf216, RGS12, SLCO5A1, VPS9D1, PREPL, MYL9, SDK1, FAM168B, CTDSP1, ABL2, DLGAP1, ANAPC15, CHST15, BSN,
FBN2, TMEM119, RAB31, GALNT18, C1orf115, DOT1L, SYTL5, ZBTB1, PEA15, DUSP16, AGPAT4, RAD51B, GPR39, IRAG1, TRIM3, CD276, NADSYN1, GCK, MIP, ADAM19, SWAP70, SNX33, RBFOX2, KCTD15, TRIM35,
CIC, PTP4A3, RASGEF1B, HCK, RGMB, OSBPL10, PRKAR2A, TGFB1I1, PRKCI, PLCXD2, DHX34, CD248, SERTAD4, GGT7, CACNA1G, KIDINS220, LYST, LIMK2, IRAK2, ZNF358, IGSF9, LARGE1, PPP4R1, PCSK6, CHST12,
CRACD, PHKA2, KLF13, LSM14A, ASNS, PBRM1, EPHB3, AMOT, NEK7, CH25H, LSM10, FZD2, SMTN, USP22, CAMK1D, AMOTL1, SCARA3, DCTN1, MFSD1, RDH14, TLN2, COL15A1, CYB561A3, SFXN1, HPS1,
ASPNAT, ZNF365, MID1IP1, MEGF10, ABCB8, PRRC1, MCUR1, KIF16B, TNS2, ASB3, TLCD3B, FAM13A, KBTBD11, ASCC2, RGS16, DUSP22, PIK3IP1, NHLRC2, PLCD1, MAP2, RIOK2, CYB5R1, PLEC, WASHC1, SPRY1,
SOAT2, FEZ2, LOX, SMARCA2, PARD3B, CHST3, LIMA1, BMS1, ADAM23, CSPG4, IDH1, CCND1, SMPDL3B, YWHAH, CASP9, TMEM200A, EIF2AK4, PELI2, STAM2, ABHD17C, MGRN1, ZZZ3, PTH1R, RMND5A, EBF1,
ARID5B, SYNJ2, PDZD7, OSGIN1, STK11IP, IRAK1BP1, GMPR, RRAGC, ATG12, EPHA3, ABI2, STEAP3, WLS, MTHFD2, CTDSP2, DLC1, HLX, SEMA3F, SNX8, BAHCC1, KALRN, TTYH3, MAPK6, PLXNB1, MAPRE2,
DDIT3, ADPRH, TIMP2, ST6GAL1, OLFML2B, RBPMS2, FAM237B, AGPAT2, MBNL2, PTGER1, HIP1, ACTB, AFDN, OSR2, LEF1, RNF144B, THRA, LAYN, PCDH7, IGLON5, METTL21A, ACO1, BCL2, TSPAN12, AMDHD2,
SMAP2, MYO7A, TRHDE, XK, PKD2L2, NKD2, LRATD2, STK33, ATF6, ACTR3B, STK40, MEF2C, ADAM33, TEX264, RADIL, ZNF205, MBOAT2, RMDN2, SLC30A4, BICDL2, CAMK2G, IMPDH1, B3GNT9, TUG1, PPFIA1,
TANC1, ZFP57, ASAP2, VASP, ARPC5, VWA3B, FOXS1, HSPB6, NREP, GNG2, OPHN1, ARNT2, ZFP41, MMP11, PDP1, RGMA, RHOBTB3, DENND4B, HMGA1, ELK3, CRTC3, KIAA0319L, RPS6KC1, KIAA0232, TRIM9,
ASPA, ATOH8, MDK, DPH1, PLIN4, EOGT, AGO4, PREX2, STAG3, GABBR1, NFE2L1, TRIM66, PHLDB2, IL17RD, TENT5D, ELP2, MAP4, BCAR3, GULP1, KLC3, KCNK2, SMARCC2, WDR1, LRRC15, LATS2,
ARHGAP6, WASF1, GLIS2, P2RY2, AFG1L, PLXND1, CSNK1E, ME3, F2R, DZIP1L, CPLX2, VGLL4, SETBP1, NCKAP1, PLEKHA1, CTDSPL, SMYD5, DZIP3, SOX12, EPHA1, ANXA6, FHL3, ACADL, NCKAP5, ATOSA,
ADAMTS14, GJA3, ACY3, REPIN1, CAVIN3, ATXN1, GET4, ZC3HAV1L, ARHGAP12, HSPB7, TAGLN2, AHNAK2, PWWP2B, SCRN1, GPSM2, ITPRIPL2, POGK, FAM13C, CCNH, PCDH19, REEP6, COBL, CCDC122, CSRP1, ADAMTS6,
ITGA3, DENND4A, PYCR1, LRRK1, GFRA2, MGAT4B, SLC44A1, TENT5C, ARVCF, MTAP, C1orf198, C17orf58, ATP2A3, SACS, SCN7A, GDPD5, RASA4, RERG, TMEM98, ARSJ, CYFIP1, FOCAD, PGRMC1, CHAC1, CMKLR1,
RPGRIP1L, CDC42EP1, THBS1, TCFL5, GCNT4, LPIN3, CHID1, MNAT1, SPRY4, PDLIM2, ITGA5, ADAMTS10, CYP7B1, SOX18, FLNC, CBX5, MYLK2, LZTS2, RGS17, DHRS3, AKR1E2, MICU1, SLC4A8, WWC2, STBD1,
TNS3, FAM13B, FOXG1, SHC2, AFF3, GREM1, FAM114A1, TNFRSF11A, CNST, CHDH, FRMD4A, HMCN1, ADD1, PRKAB2, PCGF2, ARC, IDH2, WNT16, PAPSS2, SRF, MICALL2, SPICE1, KIFC3, ILDR2, SYDE1,
PLCG1, PKN1, ACTG2, RIN2, TMPO, RGS4, ZNF512, TBC1D16, ZC2HC1A, MYO10, RUFY3, SOX30, CA3, ILF3, TSPYL4, GBE1, P2RX7, ZDHHC15, UBE2T, ARHGAP10, LGALSL, CDON, AKNA, CD151, ZCWPW1,
SOCS5, PLK2, GAB1, RAB11FIP1, RTKN2, KIF21B, ACTA2, SIRAL2, SPRED2, PARP16, CAPN5, SMG9, SLTM, NUDCD3, ENPP2, SBF2, SYT11, NR3C1, C18orf54, APBB1IP, TMEM144, PRSS23, CKAP4, UBALD1, IL16,
PPM1E, SYNM, AVPR1A, MITF, NR2F6, POSTN, DET1, PAWR, KCTD10, SLC35H1, PAMR1, TSPAN9, CD36, DUSP5, TGIF1, AOPEP, SOHLH2, TRIB3, SARS1, INSIG2, CHD2, SLC39A13, HAPSTR1, EGR1, DENND2B,
ADNP2, PLEKHO1, JRK, ETS1, TMCC3, SLC4A2, CTNS, MTA3, VWA8, ERBIN, TMEM176A, VSIG10L, PLEKHG2, WDFY1, GRAMD4, KANK1, DCTN2, FABP5, LANCL3, ARAP1, CAPN2, RGL1, CASS4, TNRC18, PTPN21,
TDRD5, EML4, ZMYM6, NFIB, SAMD4A, KCNAB1, MYO1E, KCTD6, NRBF2, ACVRL1, HOXC13, FSCN1, AJUBA, ATL3, HNRNPR, TTC28, AXL, MAST2, CIDEC, NRM, EPS15, BTBD8, ERF, LRRCC1, CMYA5,
TMEM44, GYG1, EMP1, C17orf75, APBB1, IFFO2, ARMH3, PLAUR, NSMF, PDE1B, CA5B, NCS1, MARK1, ITPRID2, ZFX, HEMK2, ASPHD2, CDK18, SNX24, PAQR8, WEE1, ITGA7, GPSM1, GOLGA3, GJD3,
VSIG10, WDR81, LIFR, LTBP3, LMOD1, DNMT3A, DAPP1, METTL4, OTOP1, SMURF2, TSPAN2, RGS3, NTN1, ABLIM1, MORC2, CCDC88C, FUNDC1, CYTH3, UCN, SLC40A1, NUMBL, TIMP3, CORO1B, JUP, SNTB2,
MAP3K4, TNK2, MOSMO, SLC4A3, ATP6V1B2, TEAD2, AOC3, ARHGEF17, COL6A3, PKD1, RND1, GATA3, DACT3, RAPGEF3, MAFB, CITED2, WASHC5, EHD2, GRIK5, AGAP2, VPS8, AMOTL2, BTBD19, ITSN1, SARDH,
ANGPTL4, PRR33, NUAK1, DUSP15, LRRC75A, FMNL3, RHOBTB1, PDLIM5, TVP23A, FGF14, PDE4A, DIP2C, ROBO1, FAM20C, RAB7A, SLC25A23, ALDH6A1, DSCAM, SAMD4B, CPEB3, MICAL3, TRABD2B, SPTA1, ACACB, KLF5,
B3GALNT1, ZNF76, PELI3, GBGT1, DARS1, ADAMTS15, NIBAN2, PTK2B, PPP1R13L, SH3GL1, TTC7A, PACSIN2, SMPD3, RRP8, TACO1, PAQR4, GNPDA1, TNFAIP3, SCAPER, SLC7A1, PARN, FILIP1L, DMPK, KIF3C

Gene set: GSE196699_2_v_1_prdm16_mouse
wt+shscr+vehicle inguinal white adipoctyes mrna rep. strain c57bl/6 wild type perturbation scramble shrna vehicle adipocytes vs prdm16 ko+shscr+camp inguinal white adipoctyes mrna rep. strain c57bl/6 knockout perturbation scramble shrna 3' 5' cyclic amp adipocytes (RummaGEO, )
Study: GSE196699
Link: https://rummageo.com/term-search?q=GSE196699
